LJP009 HT29 24H-CGP-60474-3.33
Homo sapiens, Enrichr library LINCS L1000 Chem Pert

Set type: genes differentially expressed after treatment with a drug or compound
Resource: https://clue.io/

Up-regulated or higher (83):
- ADIRF (adipogenesis regulatory factor)
- ANOS1 (anosmin 1)
- APLP2 (amyloid beta precursor like protein 2)
- ASPN (asporin)
- CCN1 (cellular communication network factor 1)
- CD163 (CD163 molecule)
- CD4 (CD4 molecule)
- CDH11 (cadherin 11)
- CHI3L1 (chitinase 3 like 1)
- CHN1 (chimerin 1)
- CHST15 (carbohydrate sulfotransferase 15)
- CLEC2B (C-type lectin domain family 2 member B)
- COL10A1 (collagen type X alpha 1 chain)
- COL11A1 (collagen type XI alpha 1 chain)
- COL3A1 (collagen type III alpha 1 chain)
- COL5A2 (collagen type V alpha 2 chain)
- CP (ceruloplasmin)
- CTSL (cathepsin L)
- CTSV (cathepsin V)
- CXCL14 (C-X-C motif chemokine ligand 14)
- CXCL9 (C-X-C motif chemokine ligand 9)
- DCN (decorin)
- DIO1 (iodothyronine deiodinase 1)
- DNAJC12 (DnaJ heat shock protein family (Hsp40) member C12)
- DSP (desmoplakin)
- ECM2 (extracellular matrix protein 2)
- EFEMP1 (EGF-like fibulin extracellular matrix protein 1)
- EGR1 (early growth response 1)
- ENPP1 (ectonucleotide pyrophosphatase/phosphodiesterase 1)
- EPCAM (epithelial cell adhesion molecule)
- EPHX1 (epoxide hydrolase 1)
- F13A1 (coagulation factor XIII A chain)
- F2R (coagulation factor II thrombin receptor)
- FAM3C (FAM3 metabolism regulating signaling molecule C)
- FAS (Fas cell surface death receptor)
- FGFR3 (fibroblast growth factor receptor 3)
- FOLR1 (folate receptor alpha)
- FOS (Fos proto-oncogene, AP-1 transcription factor subunit)
- FOSB (FosB proto-oncogene, AP-1 transcription factor subunit)
- G0S2 (G0/G1 switch 2)
- GAA (alpha glucosidase)
- GADD45B (growth arrest and DNA damage inducible beta)
- GPM6A (glycoprotein M6A)
- GULP1 (GULP PTB domain containing engulfment adaptor 1)
- H4C11 (H4 clustered histone 11)
- HCAR3 (hydroxycarboxylic acid receptor 3)
- HILPDA (hypoxia inducible lipid droplet associated)
- HOOK2 (hook microtubule tethering protein 2)
- HSPA2 (heat shock protein family A (Hsp70) member 2)
- IL1R1 (interleukin 1 receptor type 1)
- LMO3 (LIM domain only 3)
- LOX (lysyl oxidase)
- MAFB (MAF bZIP transcription factor B)
- MAN2B1 (mannosidase alpha class 2B member 1)
- MLLT11 (MLLT11 transcription factor 7 cofactor)
- MXI1 (MAX interactor 1, dimerization protein)
- MXRA5 (matrix remodeling associated 5)
- NLRP2 (NLR family pyrin domain containing 2)
- OLFM1 (olfactomedin 1)
- PDGFRA (platelet derived growth factor receptor alpha)
- PLPPR4 (phospholipid phosphatase related 4)
- POSTN (periostin)
- PPFIBP1 (PPFIB scaffold protein 1)
- PRKAR2B (protein kinase cAMP-dependent type II regulatory subunit beta)
- RBP1 (retinol binding protein 1)
- RNASE1 (ribonuclease A family member 1, pancreatic)
- SAT1 (spermidine/spermine N1-acetyltransferase 1)
- SCPEP1 (serine carboxypeptidase 1)
- SFRP4 (secreted frizzled related protein 4)
- SLC39A8 (solute carrier family 39 member 8)
- SLIT2 (slit guidance ligand 2)
- SPON1 (spondin 1)
- STC1 (stanniocalcin 1)
- STC2 (stanniocalcin 2)
- THBS1 (thrombospondin 1)
- TMEFF1 (transmembrane protein with EGF like and two follistatin like domains 1)
- TMSB15A (thymosin beta 15A)
- TWIST1 (twist family bHLH transcription factor 1)
- TYROBP (transmembrane immune signaling adaptor TYROBP)
- UCHL1 (ubiquitin C-terminal hydrolase L1)
- VDAC1 (voltage dependent anion channel 1)
- WFDC2 (WAP four-disulfide core domain 2)
- WLS (Wnt ligand secretion mediator)

Down-regulated or lower (61):
SPINK1, TM4SF1, GABRP, JCHAIN, CDC25B, LPAR6, CD58, XBP1, CPA3, KRT20, TIMM9, HSPA8, IGHD, PUF60, POU2AF1, PEG10, IGHM, ALDH1A1, GTPBP8, PSMG1, CSRP1, STAP1, APOBEC3B, IFRD2, RASA1,
ATP1B1, NOP56, BHLHE41, TLE1, FOSL1, CEACAM1, AKR1B10, KRT17, PSMD12, AKR1C2, CCNA2, LTF, XIST, TGFBI, PCNA, ADAM28, IDI1, TYMS, HOXA10, SQLE, SOX9, PIK3C2B, KRT23, CX3CR1, AKR1C3,
S100A7, MCAM, MMP7, MAL, CLTC, ITGA6, H1-0, PCLAF, TCN1, S100P, AKR1C1
